Cepharanthine_NCI-H2122
Homo sapiens, Harmonizome dataset Tahoe Therapeutics Tahoe 100M Perturbation Atlas

Cepharanthine perturbation in NCI-H2122 cell line (Tahoe Therapeutics)

Set type: drug perturbation
Association: gene-drug perturbation associations by differential expression of gene following drug perturbation
Measurement: gene expression by RNA-seq

Increased expression (100):
LAMB3, BACE2, SLC7A2, MAP4K4, NR3C1, SVIL, HERC4, RIGI, TXNRD1, ITGA2, LMO7, MYO5B, KYNU, KRT17, ATP11A, DSCAM, SCD, PLAUR, DOCK4, HOOK2, BMAL2, ZC3HAV1, SMOC1, ANXA2, INTS1,
FNDC3A, SLC12A7, SEMA3C, NDRG1, TJP1, IFIT2, MAFK, MTUS1, CALR, BZW1, ACSS2, ITGA5, RBM5, PPP1R15A, FA2H, RBCK1, TUFT1, TSC22D2, CRIM1, RNF213, OFD1, TOP1, RNF149, ZNFX1, CNOT1,
EGFR, FTH1, SMURF1, ATP1B3, DSG2, ERBB3, FOXO3, PFKP, ABLIM1, DUSP4, GALNT2, KRT8, IGF1R, KTN1, SAR1A, NCOR2, SECISBP2L, NKD1, RABGEF1, UMAD1, NPTN, GFPT1, DUSP10, RHOA, VCL,
ABHD17C, BIRC3, ZFC3H1, GLG1, TAX1BP1, JUP, TMSB10, RREB1, ADM, HIVEP2, CHD1, C3, EIF3A, MYO5C, MUC16, SIK3, AGO2, LARP4B, TCF12, KCNK1, EIF1, ATP2B1, SDC4, B4GALT5, AUH

Decreased expression (100):
- GAPDH (glyceraldehyde-3-phosphate dehydrogenase)
- FNDC3B (fibronectin type III domain containing 3B)
- FN1 (fibronectin 1)
- EXT1 (exostosin glycosyltransferase 1)
- ZSWIM6 (zinc finger SWIM-type containing 6)
- CD55 (CD55 molecule (Cromer blood group))
- NALF1 (NALCN channel auxiliary factor 1)
- AGAP1 (ArfGAP with GTPase domain, ankyrin repeat and PH domain 1)
- ASPH (aspartate beta-hydroxylase)
- PRKCA (protein kinase C alpha)
- MAML2 (mastermind like transcriptional coactivator 2)
- PTK2 (protein tyrosine kinase 2)
- PDE4D (phosphodiesterase 4D)
- NEDD4L (NEDD4 like E3 ubiquitin protein ligase)
- RORA (RAR related orphan receptor A)
- BRIP1 (BRCA1 interacting DNA helicase 1)
- GLS2 (glutaminase 2)
- SLC24A3 (solute carrier family 24 member 3)
- SBF2 (SET binding factor 2)
- NF1 (neurofibromin 1)
- CYP3A5 (cytochrome P450 family 3 subfamily A member 5)
- HSP90B1 (heat shock protein 90 beta family member 1)
- GPC6 (glypican 6)
- AP3B1 (adaptor related protein complex 3 subunit beta 1)
- ANTXR2 (ANTXR cell adhesion molecule 2)
- PTMA (prothymosin alpha)
- WARS1 (tryptophanyl-tRNA synthetase 1)
- DST (dystonin)
- ZFAND3 (zinc finger AN1-type containing 3)
- PTPN12 (protein tyrosine phosphatase non-receptor type 12)
- STAU1 (staufen double-stranded RNA binding protein 1)
- MED13L (mediator complex subunit 13L)
- VIM (vimentin)
- WSB1 (WD repeat and SOCS box containing 1)
- ADGRB3 (adhesion G protein-coupled receptor B3)
- LPP (LIM domain containing preferred translocation partner in lipoma)
- LOC112694756 (uncharaterized LOC112694756)
- CEACAM5 (CEA cell adhesion molecule 5)
- GOLGA4 (golgin A4)
- SHB (SH2 domain containing adaptor protein B)
- SEC31A (SEC31 homolog A, COPII component)
- SND1 (staphylococcal nuclease and tudor domain containing 1)
- DENND4A (DENN domain containing 4A)
- HNRNPH1 (heterogeneous nuclear ribonucleoprotein H1)
- INTS6 (integrator complex subunit 6)
- CD2AP (CD2 associated protein)
- RBM47 (RNA binding motif protein 47)
- ZBTB20 (zinc finger and BTB domain containing 20)
- MYO10 (myosin X)
- LRPPRC (leucine rich pentatricopeptide repeat containing)
- ERN1 (endoplasmic reticulum to nucleus signaling 1)
- SETD5 (SET domain containing 5)
- MAN2A1 (mannosidase alpha class 2A member 1)
- ADAMTS6 (ADAM metallopeptidase with thrombospondin type 1 motif 6)
- CTNNA1 (catenin alpha 1)
- RERE (arginine-glutamic acid dipeptide repeats)
- HUWE1 (HECT, UBA and WWE domain containing E3 ubiquitin protein ligase 1)
- AGFG1 (ArfGAP with FG repeats 1)
- KDM2A (lysine demethylase 2A)
- MCL1 (MCL1 apoptosis regulator, BCL2 family member)
- DLG1 (discs large MAGUK scaffold protein 1)
- APBB2 (amyloid beta precursor protein binding family B member 2)
- XPO1 (exportin 1)
- TRPS1 (transcriptional repressor GATA binding 1)
- ARIH1 (ariadne RBR E3 ubiquitin protein ligase 1)
- RASA2 (RAS p21 protein activator 2)
- CTNNB1 (catenin beta 1)
- ATP13A3 (ATPase 13A3)
- LRBA (LPS responsive beige-like anchor protein)
- PARD3 (par-3 family cell polarity regulator)
- UBR5 (ubiquitin protein ligase E3 component n-recognin 5)
- PPP6R3 (protein phosphatase 6 regulatory subunit 3)
- LRRFIP1 (LRR binding FLII interacting protein 1)
- PAIP2 (poly(A) binding protein interacting protein 2)
- CYRIB (CYFIP related Rac1 interactor B)
- TAOK3 (TAO kinase 3)
- PGK1 (phosphoglycerate kinase 1)
- GLIS3 (GLIS family zinc finger 3)
- PSD3 (pleckstrin and Sec7 domain containing 3)
- SMURF2 (SMAD specific E3 ubiquitin protein ligase 2)
- UBR3 (ubiquitin protein ligase E3 component n-recognin 3)
- TCF7L2 (transcription factor 7 like 2)
- YWHAB (tyrosine 3-monooxygenase/tryptophan 5-monooxygenase activation protein beta)
- FRMD5 (FERM domain containing 5)
- MYO1E (myosin IE)
- ANKRD11 (ankyrin repeat domain 11)
- ERRFI1 (ERBB receptor feedback inhibitor 1)
- HS6ST3 (heparan sulfate 6-O-sulfotransferase 3)
- DENND1A (DENN domain containing 1A)
- TMEM87A (transmembrane protein 87A)
- ZMYND8 (zinc finger MYND-type containing 8)
- MAP4 (microtubule associated protein 4)
- PMM2 (phosphomannomutase 2)
- ARHGAP32 (Rho GTPase activating protein 32)
- ZNF185 (zinc finger protein 185 with LIM domain)
- GSK3B (glycogen synthase kinase 3 beta)
- FTL (ferritin light chain)
- CBFA2T2 (CBFA2/RUNX1 partner transcriptional co-repressor 2)
- ATOSA (atos homolog A)
- INPP4B (inositol polyphosphate-4-phosphatase type II B)
